Gene list: Larotrectinib sulfate_SNU-1
Species: Homo sapiens
Database: Harmonizome dataset Tahoe Therapeutics Tahoe 100M Perturbation Atlas
Description: Larotrectinib sulfate perturbation in SNU-1 cell line (Tahoe Therapeutics)
Set type: drug perturbation
Association: gene-drug perturbation associations by differential expression of gene following drug perturbation
Measurement: gene expression by RNA-seq

Increased expression (100):
FLNB, TJP1, PPP3CA, VCL, PDE4B, EZR, TXNRD1, SOX6, HSP90AB1, PDE4D, PYGB, HNRNPA1, NBEA, EGFR, SCD, CRIM1, IMMP2L, CITED2, RBMS3, TNFRSF11B, PABPC1, ENOX1, PCBP2, DUSP4, ZBTB20,
ADAM10, ZEB1, LOXL3, DSTN, NPM1, GLI2, FBLN2, TBL1XR1, GSE1, HEG1, TMEM65, SMAD6, EFNA5, ZNF292, MINDY2, NCKAP1, KTN1, FAM91A1, HSPD1, LDHA, PPP1R15A, GLI3, PGK1, HNRNPU, HSP90AA1,
KDM3A, EPS8, CCNL1, RTN4, WAC, IGF1R, EIF4B, INPP4B, DDAH1, ADAM9, CNOT6L, CD47, MYCBP2, IBTK, CCDC68, TGFBR3, CANX, EML4, ASAP1, HSPA8, SETD5, PTPRG, TMSB4X, SAMD4A, CAMTA1,
MTHFD1L, UBR5, NFAT5, BCLAF1, PTBP2, GOLGA4, IPO7, PARD3, PICALM, SERINC1, CSF1, BNIP3L, ANP32B, CALM2, SET, PDGFC, RBMS2, TOP2B, NBAS, PLK2, EIF4A2, PLXNA1, HNRNPR, PPM1L, HDGF

Decreased expression (100):
GAPDH, TPT1, ACTG1, HSPA5, LOC112694756, RPLP1, RPS19, RPL35A, RPLP2, RPL7A, SLC1A3, INTS6, S100A6, MT2A, WSB1, RPS13, TMSB10, RPS6, RPS23, RPL34, FUS, RPS8, S100A9, RPL9, RPL8,
IFI16, RFC3, RPS29, RPL32, RPS15, RPL35, RPS21, RRBP1, EIF1, ASNS, RPS25, RPL31, ASCC3, RPS27, RPL36, MDM2, PHLDA1, ARL4C, RPL28, RPS11, DSCAM, RPS24, RPS5, NME2, RPL12,
RPS27A, PSPC1, RPLP0, TXNIP, AEBP2, UBA52, NAV2, CREBBP, RPL37, SLC7A11, RPS16, S100A10, HLA-B, ATXN2, MON2, PNRC1, RPL23, CARS1, ATP1B3, RPL38, PNISR, SMC4, RPL26, FER1L6, ESF1,
CYB5B, GPHN, TARS1, ZNF217, PFN1, MAP1LC3B, RPL36A, GARS1, RPL11, TRMT11, CCDC138, ZNFX1, ALDOC, CENPE, EIF2S2, FTL, SRP19, RPS28, RRM2, DDX5, RPS15A, YLPM1, WDR45B, DDIT3, SGMS2
